Organism: Homo sapiens
Source: Enrichr library Sciplex Drug Perturbation Signatures 2025
Set type: genes differentially expressed after treatment with a drug or compound
Resource: https://jaspar.elixir.no/

Up-regulated or higher (498):
AARS1, ABHD3, ABI1, ACBD3, ACOT7, ACSF2, ADAM15, ADNP, AEBP2, AHCYL1, AK1, ALS2, ANKRD52, ANP32B, AOPEP, AP1S3, APOD, APRT, ARFGEF3, ARID2, ARIH1, ARL3, ARL6IP1, ARPC4-TTLL3, ARPP19,
ARSD, ARTN, ASCC3, ATP2B1, ATP2B4, ATP5MF, ATP6V0B, ATP6V1E1, ATP6V1G1, ATP9A, B4GALT5, BAG3, BAZ1A, BBLN, BCAP31, BCAS3, BCAS4, BCL2, BICRAL, BRAT1, BRI3BP, BSG, BTBD7, C2CD5, CAMK2G,
CAMKK2, CAPN7, CAPRIN1, CBX3, CCDC47, CCNY, CDC42SE1, CDH18, CDIPT, CDK13, CDK4, CDKAL1, CELSR2, CENPB, CENPP, CERCAM, CERS2, CHD8, CKAP5, CLASP2, CLASRP, CLU, CNNM2, CNOT10, COL4A5,
COPB2, COX5A, COX6C, COX7A2, COX7C, CPSF6, CSE1L, CSNK1A1, CTBP2, CTDSPL2, CTNNB1, CYB561, CYRIB, DAD1, DCAF6, DDB1, DDI2, DDRGK1, DDTL, DENND1A, DENND4C, DGKH, DHX37, DICER1, DIP2A,
DLG1, DMWD, DNAJC3, DNAJC5, DNMBP, DNPEP, DPM1, DPP7, DST, DTNA, DZIP3, E2F3, E2F6, ECD, EDC3, EEF1A2, EIF1, EIF2AK2, EIF3I, EIF4G1, ELL, ELOB, ENO1, ENSA, EP300,
EPB41, EPB41L2, ERBIN, ERCC8, ERGIC1, ESR1, ETFA, EVL, EXOC6, EZH2, FAM168A, FAM174B, FAM222B, FAM234A, FAR1, FBXO42, FGF12, FGF13, FGFR1OP2, FHIP1A, FLNA, FNBP4, FNDC3A, FYCO1, GAPDH,
GCN1, GET1, GLUL, GNAS, GNB1, GNGT1, GNPTAB, GOLM2, GOLPH3, GOT2, GPATCH2, GRINA, GSE1, GSR, HDGFL3, HECTD1, HM13, HNRNPF, HS2ST1, HSP90AB1, HSPD1, IARS1, IDH3G, IER3, IFI6,
IFIH1, IFITM3, IGF1R, IGFBP5, INTS2, IP6K1, IP6K2, IQGAP1, ITFG1, ITM2B, ITPKC, ITPR2, ITSN2, IVD, JAK1, JMJD1C, JTB, KANSL1, KCNK6, KDELR1, KIAA0319L, KIF1B, KIF2A, KMT2A, KMT2E,
KMT5B, KRT18, KRT19, KRT8, LGALS3, LMBR1, LMX1B, LOC112694756, LRCH3, LRFN4, LRIF1, LRRC58, LSM14A, LTAP1, LY6E, MACF1, MADD, MAP2K5, MAP4, MARVELD2, MAST4, MB21D2, MBOAT7, MCL1, MDK,
MDM2, MDM4, MED13, MED27, MELK, MGST1, MON2, MRPL13, MRPL41, MRTFB, MSH3, MSI2, MTOR, MYADM, MYL6, MYO6, MZT2A, NAT8, NCOA3, NCOA6, NECAB1, NECTIN2, NELFCD, NFYC, NINL,
NOLC1, NONO, NR6A1, NRAS, NRCAM, NRIP1, NUMA1, NUP107, NUP153, NUP160, NUP58, OLA1, OPHN1, ORAI2, OSBPL10, OSBPL1A, OXR1, OXSR1, P3H4, P4HB, PAFAH1B3, PCMTD1, PDLIM5, PDS5A, PFN1,
PGPEP1, PHC3, PHF3, PHGDH, PHLDA3, PHLPP1, PHYKPL, PICALM, PIGT, PITRM1, PKM, PLK2, PNPT1, PPDPF, PPM1D, PPM1H, PPP1R12A, PPP2R5E, PPP3CA, PPP4R2, PRC1, PRDX1, PREX1, PRKAR2A, PRKCSH,
PRLR, PRPF40A, PRRC2C, PSMA3, PSMA4, PSMB4, PSMD1, PSMD12, PSMD4, PSMD8, PSPC1, PTBP1, PTEN, PTGES2, PTPRG, PTPRK, PTTG1IP, PUM2, PUS7, QRICH1, RAB10, RAB33B, RABEP1, RAD23A, RAD23B,
RALA, RALGAPA1, RALGAPA2, RAP1A, RAP1B, RAPH1, RBM15, RBM47, RBM4B, RCOR3, RET, RFWD3, RHBDD1, RHOBTB3, RHPN2, RNF115, RNF38, RPL13A, RPL15, RPL18, RPL18A, RPL23, RPL23A, RPL27A, RPL30,
RPL31, RPL32, RPL35, RPL37, RPL7A, RPLP1, RPS11, RPS15A, RPS17, RPS21, RPS29, RPS3, RPS5, RPS6KB1, RRP36, RSL24D1, RSRC1, RTF2, S100A10, S100A11, SAMD12, SCAF1, SCARB1, SCD, SCFD2,
SEC11A, SEC22A, SERF2, SERPINA3, SETD2, SETD5, SFTPA2, SFXN1, SH3D19, SHISA9, SIK3, SIPA1L1, SKP1, SLC11A2, SLC22A5, SLC25A1, SLC25A17, SLC30A7, SLC39A6, SLC44A2, SLC4A2, SLC6A14, SLC7A1, SLC7A5, SLC9A2,
SLF2, SMARCC1, SMG5, SNRNP70, SNX27, SORT1, SOS2, SP100, SPATS2, SPECC1, SPOPL, SPTSSB, SRBD1, SREBF1, SSR2, ST7L, STX6, SURF1, SURF4, SYTL2, TALDO1, TAMM41, TBC1D31, TBCK, TBX2,
TCF12, TENT2, TEX2, TFDP2, THRB, TM7SF2, TM9SF3, TMED8, TMEM165, TMEM192, TMEM64, TNPO1, TNRC6A, TPD52, TPRA1, TRAF3, TRIM28, TRIM33, TRIM37, TRIR, TSEN54, TTC1, TTC17, TTC39C, TUBA1B,
TUBB4B, TXN2, UBA1, UBA52, UBAP1, UBAP2, UBE2G2, UBE2R2, UBE3D, UBR4, UIMC1, UQCRH, USP32, USP48, UTP18, UTP20, VAV2, VEZF1, VGLL4, VIRMA, VMP1, VPS13C, VPS72, VTI1A, WASHC5,
WDR59, WDR73, WHRN, WIPF1, WIPF2, WNK1, XBP1, XPO1, XRCC5, ZBTB11, ZC3H13, ZC3H4, ZCCHC7, ZFHX3, ZMYM5, ZNF292, ZNF43, ZNF609, ZNF804B, ZNHIT1, ZSCAN5A, ZXDC, ZZZ3

Down-regulated or lower (500):
GSK3B, AHNAK, PIEZO1, CELF1, MAGT1, PRSS23, PIK3R1, SBNO1, ACACA, TMCC1, ZMYND11, RABGAP1L, TRIP11, PALLD, NR2F2, RORA, CACNG4, RGS6, DNM2, MYO16, ERC2, CFAP161, TOM1L2, MPP7, SEL1L,
ZNRF2, PRPF38B, TBC1D9, CLEC16A, STAU2, PABPC1, UBA2, STK38, H3-3B, TPR, SLC38A2, ANKRD26, OGFOD3, PMEPA1, PTP4A2, EPS15, NVL, ASH1L, PRKDC, HMCN1, ELOF1, HMMR, ITGB4, DYNC1H1, SYNE2,
LRBA, KAZN, H4C3, TEAD1, TGFB2, PAPSS2, VAPA, GLCCI1, RAD51B, BRCA1, MAP3K3, TCF25, TRAPPC9, FOXN3, ANKRD11, DNASE1, SLC39A11, NPAS3, NALF1, SLC20A2, STXBP5, BMPR2, BRCA2, PCBP3, RUNX1,
ITPRID2, SF3B3, RFX3, SKI, EYA2, EZR, ECE1, KDM7A, CCND1, ZBTB35, EMP2, LARP4, SSBP2, ZC3HAV1, SHANK2, KIF20B, PACS1, SLC30A9, ASPM, ATP11B, ARHGAP17, TUBB, SCAF11, CCDC170, BRWD1,
DSCAM, CLTA, LTBP1, SFPQ, KDM2A, VASP, TJP3, BTG1, FER, NRDE2, JARID2, LRP1B, PCGF6, AUTS2, CEMIP2, INPP4A, ABHD11, PIP4K2A, EXOC6B, KHDRBS1, TLK1, SNRPA, EXT1, NRDC, AHCTF1,
TRA2B, LMNA, ACYP2, SCUBE2, ATOSA, HSPB1, CCSER1, TPM4, TAB2, ZBTB4, HIPK2, CD9, SGCG, ZFP36L2, ARHGDIA, CPA6, MAPKAPK2, BRIP1, NAV1, DHTKD1, ULK1, FBXL17, MEIS2, SYT12, MYH9,
SHROOM3, CREB1, IDH2, ADGRV1, MAVS, EMB, GPHN, LMAN2, NRG3, ACTN1, TACC1, DIAPH3, HACL2, PARD3B, MECOM, SLC39A10, MYO5A, RACK1, REPS1, QKI, IMMP2L, POLR2A, NIPBL, ACTR3, KDM3A,
PRKCA, ELK4, TMSB4X, KPNA2, FBXO11, CABLES1, EIF2S1, UBL3, ARB2A, TRIM25, CLOCK, SH3BP5, BBX, NBAS, GALNT6, SKIL, KMT2C, MYB, LYPD6, TPT1, SEMA3C, HNRNPA2B1, VCL, RPS18, MRTFA,
CTSD, ZMYND8, GNA14, SPAG1, NFIB, PARD6B, STAT3, NRP1, DBF4, ERCC6L2, HSH2D, MTPN, CDK6, ZBTB20, USP33, HMGB1, GFRA1, PPIA, COMMD10, ZNF83, RMND1, FKBP5, AGR3, TTLL10, TRIP12,
SULF2, KDM5B, ACTN4, ABCA3, COPS3, ACVR1, HOMER2, GPX4, DIAPH2, COL18A1, PCDH7, TPST1, PKN2, UQCRC1, RPRD2, CNKSR3, ZC3H18, XIAP, ARHGAP11B, PITPNA, ULK2, TCF7L2, CCT5, RERE, SMARCC2,
CBFA2T3, IQCE, SEPTIN6, BPTF, UBTF, DAND5, TBC1D22A, RPN2, ABHD2, PIK3C2A, AGR2, GPC6, ACTG1, DAAM1, NSMCE2, SASH1, DDX6, CCDC7, NBEA, AGAP1, POLA1, MGMT, MARK3, LDLR, STAG2,
ZNF217, MACROD2, RNASE1, DNM3, UPF1, PACS2, SFMBT2, RAB11FIP1, TMEM245, SDC1, PLXDC2, DSTN, ARID4A, RPS6, GAN, INPP4B, ANKRD28, MAGI3, LARP4B, RPL8, TMEM164, SNX29, PBX3, RSF1, GAS2L3,
GREB1, TTC28, HEATR6, SIN3A, ADCY1, RASAL2, THADA, TFF1, RBFOX2, TBC1D5, GOLGB1, BTRC, COG5, H2BC5, DSPP, HIP1, PANK3, STK4, INO80, RAP1GDS1, WASF2, MAP3K1, RAB40C, RPS19, CEP104,
SMIM44, GSTZ1, PCNX1, ERMP1, PPP2R5C, CDC42BPB, ALCAM, EMCN, RASSF8, CCNL1, SOX4, STK24, MACC1, ATP8B1, SNX30, ATM, GALNT10, PAWR, CHD7, NUCB2, HUWE1, SNX6, CDK19, NCKAP5, SDK1,
PKP4, TCF20, BIRC6, ZNF652, TAOK3, LPP, GATA3, ODF2, BOD1L1, HECW2, TENM3, STX8, WAC, APBB2, NAALADL2, MTSS1, FMN1, CD47, ERRFI1, AMBRA1, IDE, SMYD3, SCFD1, RASGRP1, IGSF1,
CRIP2, ITGAV, AP2M1, ORC3, CERS6, MLXIP, LPCAT1, CD81, PDIA4, THSD4, ATXN1, TBL1XR1, DYNC2H1, MNAT1, VSIG10, RAB6A, ILRUN, PPIP5K2, WWOX, ABCC3, ATRNL1, POTEF, ANKS1B, AKT1, FAM193A,
TMEM184C, SRPK2, MYO9A, PTPN1, ZIC1, USP20, ZNF638, SRRM1, YWHAZ, AAGAB, MSH2, CDV3, CUX1, LLGL2, TRIM56, TOP6BL, VKORC1L1, SLC4A10, ZNF33A, ATF6, NEBL, ATRX, PLXNA4, MPP2, STARD10,
GNG5, CEP112, NBEAL1, RPS6KA5, SUMF1, KCNK5, AREG, STRN3, ROBO1, ARPC2, HNRNPA1, EEF2, LIN7A, EHMT1, MALRD1, ARHGAP21, SYT1, TMTC2, ANAPC16, TAX1BP1, SLC25A13, RPTOR, PDXK, PLCD3, FOXA1,
KANK2, SMAD5, SUSD6, TLE1, THUMPD1, ELAPOR1, LRP11, CADM1, LSM3, CHD6, RBM14-RBM4, CYP1B1, MMS22L, ERBB4, SIDT1, LGALS12, ZNF791, DIS3L2, PLEC, RNF130, UBE2E2, LRPPRC, CLSTN1, CDC5L, NCOR1,
BCAS1, TTC7A, HSPA5, CTNND2, WDR47, FZR1, NPM1, ARL15, RSRP1, VPS41, RPLP2, NSMCE1, CALR, BCL9L, ST6GALNAC2, RLF, STK39, CAV1, NAV2, CHORDC1, CBFA2T2, PTPRS, RNASE3, CDC42SE2, TRIO

Gene set: MCF7 AZACITIDINE 1ΜM 24H
